CHEK1_knockdown_95_GSE27869
Homo sapiens, Enrichr library Kinase Perturbations from GEO

Study: GSE27869
Set type: genes differentially expressed after knockdown, knockout, mutation or overexpression of the named gene
Resource: http://www.ncbi.nlm.nih.gov/geo/

Up-regulated or higher (300):
ACADSB ACTR5 ACVR1B ADD1 AIMP2 ALDH1B1 ALG9 ANKHD1 ANKRD26 APMAP APOBEC3C ARFGAP2 ARFRP1 ARL8B ARPC1A ARV1 ASCL3 ASNS ATF3 ATG4D ATL1 ATP5MC3 ATP5PB ATP5PO ATP6V1G1
ATXN10 ATXN3 BAP1 BCAP29 BCKDK BECN1 BEX1 BMF C11orf24 C2CD2L C6orf47 CABS1 CCDC90B CCT5 CD276 CD59 CD93 CDC40 CDYL CEP15 CES2 CHAC1 CLHC1 CLN8 CLPX
COX7A2 CSNK1A1 CSNK2A2 CSNK2B CSRNP1 CSRNP2 CSTF2T CTSL CYB5R4 CYFIP1 DCUN1D5 DDX42 DDX6 DFFB DHFR DIABLO DNAJC22 DNAJC7 DNMT3L DPP8 DPY19L1 DPY19L2P2 DPYSL3 EBI3 ECI1
EHD1 EID2 EIF4E2 EIF6 EMC3 EMC8 EMC9 EPHA2 EPS8 ERGIC2 ERLIN2 ERMARD ERO1A ETFA ETHE1 FAHD1 FASTKD5 FBXL15 FBXW8 FDPS FECH FHIP2A FMR1 GADD45A GBP3
GDE1 GET1 GIN1 GPS2 GTF2H3 GTF2IRD1 GYS2 H2AC6 H2BC11 H3C4 H4C14 HEXA HHLA2 HIF1AN HINT1 HNRNPA3 HSPA13 IDH3A IFI27L2 IFT43 IGHMBP2 IL33R INHA INKA2 INPP1
INPP4A INTS6 IRS4 ISY1-RAB43 KAT6B KATNA1 KIAA0930 KIF3B KTI12 LAMB2 LDHB LIMS1 LOC100507577 LRP11 LRRC8D LTB4R2 LZIC MARK1 MBOAT2 MCRIP1 MED9 MICAL3 MIOS MIR100HG MITF
MRPL13 MRPL45 MRPS12 MSANTD3 MTAP MTERF3 MTERF4 MTFR1 MUS81 MYNN NAXD NBR1 NDN NDUFB11 NFASC NKAPD1 NKIRAS2 NOP10 NOTCH2 NSD2 NTPCR NUP42 NVL OSBPL1A OSER1
OXSR1 PANK1 PAQR8 PARP3 PDE6D PDLIM4 PHACTR4 PHB2 PHC2 PIGF PIGH PIP4K2B PLCH1 PLCL2 PMEPA1 POLH POLR2M PPP6R3 PRDM1 PRDM13 PRELID1 PRELID3A PRMT2IP PRR14 PSME1
PTGDR2 PTP4A2 PUF60 PYROXD1 RABGAP1L RBM33 RETSAT REXO2 RFX7 RNASE4 RNF7 RNGTT RPL32 RPL39 RPS15A RPS16 RPUSD4 RRN3 RTF2 RWDD1 SAP30BP SAP30L SCARF1 SEC22A SERPINE1
SESN1 SESN2 SLBP SLC22A12 SLC25A12 SLC35G2 SMC1A SMTN SNHG21 SNX15 SOCS1 SPP2 SPRYD7 SRSF9 SS18L1 ST13 ST6GAL2 STAM STAMBP STEAP1 STRADB STX2 SULT1C2 TAMALIN TCEAL8
TCF25 TIGAR TIMM10 TM7SF3 TMEM127 TMEM170A TNFRSF4 TNIP2 TNP2 TRAF1 TRAF4 TRAPPC4 TRAPPC6B TRDMT1 TREH TRIB3 TRIP10 TSEN15 TSKS TSPAN15 TXNL1 UBAC1 UBE2R2 UBXN7 UGGT1
ULK3 UNC5C UPB1 UQCC2 UQCRB UQCRH UQCRQ USP37 VANGL2 VWA5B2 WDR26 XPC XYLT1 YIPF4 ZBTB47 ZBTB7B ZC3H15 ZNF184 ZNF212 ZNF3 ZNF548 ZNF586 ZNF654 ZNF670 ZRANB2

Down-regulated or lower (300):
AARS2, ADGRG1, ADGRL4, ADPGK, AKTIP, ALKBH7, ANAPC10, AP3M1, AP3S1, APBA3, APOC4, ARFGAP3, ARMC10, ARPC5L, ASF1A, ATG5, ATP6V1D, ATR, ATRAID, ATRX, BACE1, BCAR3, BROX, BTRC, BUD31,
C11ORF48, C1GALT1C1, C2CD2, C7orf25, CCDC88C, CCT4, CD302, CENPK, CENPP, CHD9, CHEK1, CHSY1, CNOT8, COPZ1, COX16, COX5B, CRLF3, CSDE1, CTDSPL2, CTNNA1, CTSH, CUTC, DAZAP1, DBNDD2, DCUN1D1,
DDT, DDX43, DGLUCY, DHRS7B, DHX36, DKFZP586K1520, DNAJB12, DNAJC24, DNAJC3, DPP3, DTNBP1, DYM, DYRK1A, EBPL, EDRF1, EIF2B1, EIF4G3, EIF5B, EIPR1, ELMOD2, EMC7, EN1, ENO1, ENPP4, EP300,
EPC1, EPRS1, EPS15L1, ERCC8, ERP29, EXOC4, EXOSC9, FABP2, FAIM, FAM20B, FARSB, FASTKD1, FBXO22, FBXO9, FDX1, FEM1B, FOXK2, FOXP1, FRMD5, FSD1L, FUNDC2, FUT2, GCNT1, GDF9, GEMIN7,
GGCT, GJC1, GLCE, GNB5, GNPTG, GORASP2, GRN, GSE1, GUF1, GUK1, H19, HAUS2, HECA, HELZ, HEY2, HMGN3, HP1BP3, HSPA2, ICAM2, IGF2BP1, IGFBP7, ILKAP, IPO11, IQSEC1, KCNH3,
KCNMB3, KIF16B, KLHL13, KRT18, LAGE3, LEMD3, LNX1, LRRC8C, LRRFIP2, MAIP1, MAP3K6, MARK3, MED4, MED7, METRNL, MEX3C, MFSD1, MORF4L2, MRPL52, MRPS26, MSRA, MSRB3, MTF2, MTHFD1, MYLK,
NAA10, NAA38, NCBP2AS2, NDUFS3, NEDD9, NIFK, NIPSNAP3A, NKIRAS1, NOC2L, NUDT21, ODF2L, OGDH, OPA3, OSGEPL1, PAM16, PDCD7, PDIA3, PDS5A, PGAP1, PGS1, PHF3, PHKA1, PHKA2, PIGB, PLAC1,
PLCXD1, PLEKHA3, PLSCR3, PLSCR4, PLXNC1, PNMA1, POFUT1, POLDIP2, POU6F1, PRKRA, PRPF18, PSMB1, PSMC5, PTPRA, PUS3, QRSL1, RAB11FIP2, RAB30, RABGAP1, RAP1A, RBM22, RBMXL1, RCN1, RER1, RFK,
RFXAP, RNASEH2C, RPL10A, RPL18A, RPLP2, RPS11, RPS24, RPS27, RPS3, RRAS2, RSRC1, RTN4RL1, RUFY3, RWDD3, SAP18, SAT2, SCAF11, SCAND2P, SCO2, SELENOW, SENP6, SETD1B, SIPA1, SIPA1L1, SIRAL1,
SLC26A2, SLC35D2, SLC71A2, SLFN11, SMC6, SMNDC1, SPCS2, SPCS3, SPRING1, SPRR3, SRGN, SRP72, SRSF4, SSU72, STAU2, STUB1, SYNCRIP, SYPL1, TBP, TCF12, TDP1, TGOLN2, THOC7, THSD1, TIMCC,
TIMM10B, TM9SF1, TMEM254-AS1, TMEM47, TNNT3, TOMM7, TPRKB, TRAPPC2, TRIM33, TRIP12, TRMT1L, TSFM, TSHZ1, TSPAN3, TTC13, TTF1, TTL, TXN2, TYW1, UBE2D1, UBE2H, UBL3, UBP1, UBTF, UEVLD,
UFL1, UFSP2, UGT2B11, UQCR11, UQCRC2, UVRAG, VPS4B, WDR83OS, WDSUB1, WNK1, XPR1, YTHDC1, YWHAZ, YY1, ZDHHC3, ZEB1-AS1, ZNF25, ZNF304, ZNF318, ZNF510, ZNF585A, ZNF764, ZNF84, ZNRF3, ZXDC
